Gene list: 24hr chlormezanone
Species: Rattus norvegicus
Database: Enrichr library TG GATES 2020
Set type: genes differentially expressed in rat or human cells and tissues after a compound
Resource: https://toxico.nibiohn.go.jp/english/

Genes (1030):
Bnip3l, Zdhhc2, Htatip2, Tnfsf13, Igfbp2, Cct2, Ankrd24, Ca2, Psmd6, Cyp3a23-3a1, Gys2, Pno1, Josd2, Slfn2, Timm9, Ptpn21, Nufip2, Dnlz, Psmd12, Pdzph1, Serpinf2, Adpgk, Rt1-ec2, Hsd11b2, Mapk1,
Pigy, Hace1, Gpld1, Mrpl12, Odr4, Pold3, Usf2, Nt5dc1, Prcp, Zfp639, Tnfrsf12a, Cpb1, Fen1, Npas2, Nit1, Psmb7, Orc3, Lrrc8c, Snx14, Polr1e, Ppil3, Gpatch11, Arhgef28, Lgals8, Ptgr3,
Ipo4, C1S1, Tpm2, Eef1d, Gclc, Pgrmc2, Zfp593, Cyp2j4, Dhdds, Gar1, Plpp3, Nudt12, Dact1, Arl6ip1, Uri1, Prelid2, Mettl5, Zdhhc7, Pdk2, Mlc1, Acsl1, Pelo, Pter, Cdt1, Ggct,
Grwd1, Vnn1, Marveld1, Dnaja3, Dgkd, Clec4f, Gulo, Mtrf1l, Uhrf1, Lyar, Gstcd, Hibch, Cops5, Ltbr, Dnm1l, Zpr1, Alas1, Chpf2, Sez6, Elovl5, Slc25a25, Eci1, Raph1, Phgdh, Fads3,
Ppan, Fgl2, Cth, Mybbp1a, Nr1d1, Crip1, Rab5if, Prdx6-ps2, Bkgd, Plaa, Gldc, Utp25, Cfap298, Ugt2b1, Mmd2, Pon3, Irf2bp2, C1rl, Fam110a, Slc67a2, Ang, Gadd45b, Skp1, Ugt2a1, Nadsyn1,
Slc66a1, Coasy, Crip2, Nrg1, Pfkfb1, Slc22a8, Angel2, Tfpi, Comtd1, Ppp1r3b, Calml4, Nqo1, Psma7, Metap1d, S100a8, Abcc9, Tnpo1, Pparg, Glyctk, LOC684841, Lancl1, Acyp1, Mbl1, Aldh5a1, Serpina3m,
Sdsl, Ubxn8, Lrrc51, Odc1, Nrep, Pi4k2b, Cmas, Gpt2, Pop7, Tardbp, Emp1, Dnaja2, Rfc4, Cdca3, Nsfl1c, Pfdn2, Thnsl1, Ndc1, Foxo3, Otud6b, Mlec, Mtmr7, Cct7, Exosc4, Prrc2b,
Mrpl51, Dtl, Plau, Trmt10b, Ctsd, LOC102553917, Hspb1, Tatdn2, Macir, Ctf1, Tusc3, Klf6, Coq10b, E2f8, Pnpla8, Maco1, Dusp1, Rbfa, Bmf, Myl9, Pdhx, Med31, Fxr1, Sorl1, Bclaf3,
Zfand4, Tp53inp2, Tmco6, Cebpd, Pfn2, Ier3, Itgae, Abhd4, Rhbdd3, Aktip, Sdad1, Tfrc, Cyp1a2, Vav2, Sema3c, Hdgf, Xpot, Saxo6, Smim24, Psmd5, Asf1a, Xpo4, Cct6a, Bcar3, Rex1bd,
Amz2, Psmc3, Mtif2, Dlgap1, Rpp40, Ptdss2, Hacd2, RT1-Da, Nsmce1, Hsph1, Rchy1, Lsm10, Rdh14, Agpat3, Wipi1, Extl1, Ufd1, C8a, Vcf2, Slc2a2, Osgin1, GM50478, Ipp, Top2a, Aco2,
Foxa2, Akr1a1, Hsd11b1, Clec9a, Mix23, Htra1, Bace1, Slco1a1, Nup210, Krt18, Pgcka1, Psmc4, Pklr, Tmem150a, Pdgfrb, Ptprs, Scaf11, Fbxl5, Fbxl4, Cpsf6, Fundc2, Fgf21, Acot4, Cited2, Sqstm1,
Add1, Faf1, Eif2a, Tle5, Ahsa1, Dcun1d2, Zfp266, Smim26, Pold1, Nme6, Nop56, Itga7, Slc17a2, Col1a1, Mapre3, Adhfe1, Cyp1a1, Snrnp27, Tom1l2, Ethe1, Rbx1, Sh3bgrl3, Psmc2, Tfe3, Ephx1,
Ugt2b7, Mplkip, Nars1, Gtf3a, Bcs1l, Hexb, Serpina3n, Psma5, Ciao1, Cisd3, Ubqln1, Slc17a1, Tom1l1, Acsm2, Pcbd2, Abca8a, Drgx, Cemip, Usp3, Mogs, Inhbc, Wdr45, Pck1, Nfx1, Xrcc4,
Nnmt, Slc1a2, Exog, Polr1f, Gstm4, Acbd5, Ftcd, Chaf1a, Siva1, Psmd14, Cdk1, Nolc1, Cyp8b1, Slc25a42, Nkiras1, Psmd3, Atg4d, Timm21, Nectin2, Eri2, Bdh2, Snx7, Noc2l, Smad5, C1h19orf33,
U2af1, Trim37, Nr3c1, Nat8, Pus1, Bcl6b, Card19, Nfkbiz, Ino80c, Nmt1, Dact2, Slc25a20, Nol3, Adrm1, Gsta4, Dnajc15, Mgst2, Orm1, Fabp2, Nox4, Fabp5, Cd47, Thg1l, Wfdc1, Asb1,
Cd200r1l, Slc3a2, Dph5, Get1, Tk1, Hsdl2, Cdkn2aip, Etfrf1, Pds5b, Nip7, Sub1, Klc1, Tmed1, Slc66a3, Albfm1, Lect2, Vipas39, Trib3, Pigp, Vps26a, Cd1d1, C8h11orf52, Camk2n1, Slc25a17, Gnmt,
Lyrm2, Trappc13, Cdk8, Rbm5, Wdr89, Ndufaf4, Pus3, Dab1, Zwint, Heatr1, Psmd4, Ackr4, Eif3m, Net1, Cryl1, Bop1, Snrpd3, Sult2b1, Wwc3, Rnf213, Gjb2, Aatf, Kctd5, Popdc2, Cyp7a1,
Pef1, Aig1, Nubp2, Esr1, Txnl1, Hrk, Eif4ebp3, Golph3l, Chchd6, Lcmt1, Gfra1, Slc60a2a, Exosc7, Slc9d1, Mcm5, Pnkp, Irs3, Lpin1, Qrsl1, St3gal5, Thop1, Apex1, Ltbp1, Psmc1, Slco1a4,
Nop2, LOC100909928, Atpsckmt, Rexo2, Hikeshi, Ncapd3, Reep6, Steap3, Gfra3, Itga2b, Parp1, H6pd, Dennd1b, Rfc2, EIF3J1, Ap1s3, Edem1, Wfdc3, Mki67, Insig2, Procr, Itgb1bp1, Ube2c, Ube2k, Ddx21,
Rad23b, Ddx18, Azin2, Col18a1, Zfp385a, Gss, Mrto4, Acadsb, Srsf10, Klkb1, Eif2s1, Pla2g6, Setd4, Lyrm1, Ramp2, Nceh1, Dynlt3, Sclt1, Arrdc2, Yars2, Farsa, Rpp14, Anxa7, Lmna, Nucleolin,
Csrp1, Lrrfip1, Otc, Col1a2, Serpind1, Stip1, Cdkn1a, Ilf2, Insig1, Thrsp, Itgb2, Ubxn2a, Nob1, Icmt, Crat, Rnase4, H1f0, Hspb8, Mcm3, Plaat1, Cltb, Acot3, Tkt, Tbc1d15, Echdc1,
Irak1, Nfkbia, Yrdc, Tmem50b, Smtnl2, Srxn1, Edil3, Hsp90ab1, Coq3, Chordc1, Ift25, Pdxp, Cers6, Mrpl49, Pex11a, Fxyd1, IGF1SL2, Tmem259, Gemin4, Agmo, Eef1e1, Snap23, Cxcl12, Tmed3, Ube4b,
Cyp2c23, Gas6, Gde1, Vti1a, Psmc5, Ppcs, Gtf2h1, Cct3, Traf4, Pmm1, Flcn, Psmb4, Mcoln1, Cyfip2, Flad1, Il13ra2, Rhbdf1, TCPM1, Ccnb2, Ugdh, Ssx2ip, Mcm4, Orc4, Abcb1a, Tbce,
Trub2, Entpd4, Ecpas, Pacrgl, Ipo5, Pld4, Ctsh, Adprm, Por, Aadat, Tcp1, Aldh1b1, Tsen2, Trit1, Ramac, Gpr108, RT1-Db1, Aldh1a1, Sri, Avpr1a, Bex3, Sds, Hmmr, TMEM167, Eif1a,
Klhl2, RT1-S3, Mybl1, Ppp2r1b, Knstrn, Stac3, Ldhb, Ddhd1, Tmem140, Morc4, Cndp2, Amn1, Creld1, Rab1b, Mrpl55, Tsc22d1, Prkcz, Mmp14, Creb3, Tstd3, Znrd2, Hao1, Rig1, Bysl, Hoga1,
Pgrmc1, Cds2, Acox3, Cav2, Igfals, Adamts9, Rad17, Dhx9, Gpr137b, Crem, Tat, Slc6a9, Mdm2, Mri1, Vps37a, Snrpa1, Nfyb, Cavin3, Dgcr8, Grk5, Tpm3, Alg12, Mgll, Hyal3, Gstp3,
Ano7, Slc35e3, Nsdhl, Txlng, Kif20a, Slc16a7, St8sia3, Snrnp48, Rdh11, Plcxd2, Cd5l, Ciao2b, Stbd1, Asb5, Atrn, Tmem41a, Lyrm7, Snx11, Aimp1, Trabd, Kynu, Kcmf1, Sh3bgrl2, Serpina6, Slc6a6,
Pea15, Ltv1, Tnfrsf1a, Fggy, Nploc4, Preb, Lgsn, Sirt4, DYNLT1A, Fmo1, Fam13c, AMD2, Psmd13, Mios, Fbxo21, Mpg, Lysmd4, Mapkapk2, Rab30, Krcc1, Als2cl, Gas5, Gmfb, Serpine2, Pgam5,
Sdf2l1, Ube2m, Mreg, Cd93, Bbs12, Hat1, Creg1, Phtf1, Slc48a1, Bbox1, Acot2, Asb13, Nxt1, Creld2, Creb3l3, Sesn2, Psmd7, Tgfbi, Psma2, Bbs5, Samd8, Hes1, Dtnb, Fastkd5, Psat1,
Rnf144a, Slc25a28, Pspc1, Tnfaip3, Cgref1, Abcc6, Gstm1, Gsta3, Arl6ip6, Timm8a1, Ablim1, Faap20, Tbl3, Tmem14c, Cep70, Mrpl50, Pafah1b2, Slc26a1, Akr7a3, Fga, Pik3ap1, Cebpz, Pip4p2, Stk4, Ssbp1, Prps1,
Lamp2, Psmc6, Rasgef1b, Slc45a3, Epb41l4a, Malsu1, Ubxn4, Zfp68, Selenop, Smim11, Abcc3, Bbs2, Gtpbp10, Myo1b, Ctla2a, Cep76, Gmnn, Ccno, Ttc27, Oxnad1, Bclaf1, Phf6, Neu2, Ctps1, Slc16a6,
Akt1s1, Riok2, Nup85, Glrx2, Tmem106b, S1pr1, Dimt1, Gnl3, Cct8, Abca1, Ptges3, Lgals3bp, Prc1, Isyna1, Coq10a, Vim, Ppia, Ankh, Rapgef4, Dscc1, Pak1ip1, Apol7a, Ubfd1, Hscb, Borcs8,
Bnip3, Sgf29, Psmd2, Ndrg2, Acbd6, Flna, Clcn3, Slc25a23, Anxa3, Cdo1, St6gal1, Mrpl47, Zfand2a, Sptssa, Naa10, Tsc22d3, Pcp4l1, Cdkn3, Nif3l1, Gne, Rbl1, Gm2a, Slc35c2, Cdk20, Slc16a12,
Smc2, Manba, Cfhr4, Tm2d3, Csgalnact1, AKR7A5, Ccnb1, Cdk7, St6galnac4, Gbp7, Krt87, Ptrh2, Pabpc1l2a, Tmem176a, Psma6, Dusp6, Akr1b15, Nr1i3, Sulf2, Tex2, Scoc, Atp6v1g1, Manf, Frmpd4, Pla2g12a,
Aox1, Tma16, Atad3a, Cacybp, Gpn2, Rangrf, Dnajc2, Kxd1, Tsr1, Asns, Ech1, Timm29, Cyp2j3, Hebp2, Tomm70, Nusap1, Zfp260, Ipo11, Vrk1, Fkbp11, LOC100912031, Psmb1, Rpf2, Gstm3, Aimp2,
Zswim7, Ifitm3, Zfp444, Lrp1, Fam89a, Keap1, Cc2d1b, Fads1, Mpeg1, Prmt3, Gckr, Gmppb, R3hdm2, Ndst1, Oaf, GM14744, Suox, C10h17orf58, Mrps18b, Pde4b, Mrm2, Fgf1, Ghrl, Mnd1, Bcat2,
Tomm5, Aqp8, Pdxkl1, Tmem62, Acyp2, Cd74, Psmb3, Lysmd2, Dcaf8, Cenpf, Emc6, Gsr, Epcam, Flywch1, Fads2, Snx10, Dennd2a, Shq1, Riok3, Cxadr, Rprm, Ak6, Gins4, Nop58, Tcn2,
Prodh1, Glud1, Polr1c, Gaa, Fgl1, Cdk2ap2, Arpp19, Me3, Crybg2, Gls2, Entpd5, Usp14, Carhsp1, Xrcc5, Cmtm6, Sult1c3, Mcrip2, Snrpa, Mcm8, Ccl6, Umps, Lmnb1, G0s2, Nr1d2, Sec22b,
Dio1, Iars1, Caprin1, Hes6, Cxxc1, Gask1b, Slc6a13, Atp5if1, Sult1c2a, Mgme1, Rpl18a, Afg3l2, Ifrd2, Timm10b, Nup153, Sdc2, Psmb5, Jam2, Sesn1, Impdh2, Pacsin2, Tpr, Wfdc21, Gstp1, Rpa2,
Tfb1m, Dph3, Stard3nl, Slbp, Trmt61a, Slc17a3, Heatr4, Prkaca, Usp10, Tefm, Pfdn4, Nap1l1, Txnrd1, C4bpb, Ca14, Unkl, Gch1, Slc19a2, Polr3g, Cidea, Traf3ip2, Mmachc, Tnfaip8l1, Mcm7, Parp4,
Psma1, Timcc, Nmi, Clec16a, LOC100910424, Tm4sf4, Wdr43, Cyp4f6, Slco2a1, Exosc8, Gclm, Gramd2b, Enpp1, Cutc, Mt2, Thumpd3, Hlcs, Fbxo5, Abhd2, Cct4, Psma4, Dcakd, Ppcdc, Tmem120a, Mtap,
Ermard, LOC102547700, Ca3, Ehhadh
